# LGALS9

Organism: Homo sapiens
Source: Enrichr library LINCS L1000 CRISPR KO Consensus Sigs
Set type: genes differentially expressed after knockdown, knockout, mutation or overexpression of the named gene
Resource: https://maayanlab.cloud/sigcom-lincs/#/Download

Up-regulated or higher (239):
SPTSSA SERHL2 NLGN4X MT1H WNT5A PDE4A FHIT ID4 AGRN BCL2L1 CRYBG1 TBC1D9 POU2AF1 CTSH METRN SMAD1 TCEA1 SIAH2 PPP2R3A ARF5 SDC2 ARL4A TMEM38B RAB20 TMT1A
SH3BGRL CADM1 LMNB1 TARP SFRP1 MOXD1 VKORC1 AQP9 PBXIP1 NFATC3 DRAM1 GSPT2 PCM1 PPP2R1A DIRAS3 PLA2G4A TRIM28 PLIN2 CLIP3 FBP1 FABP7 MSMO1 PLCB1 PLPP3 ALCAM
ANO3 NCAM1 ZBTB18 SLC4A4 ETHE1 SF3B4 IDH2 DES GATM NUDT11 ZEB1 RBP1 IGFBP2 FADS2 CTSZ ARMCX2 FHL1 ERBB4 GUK1 MT1HL1 DCXR DGKZ TUBA1A EFEMP1 PTGS2
LPL FABP6 KYAT3 PRUNE2 MDK CD1E DLK1 SPRED2 SERP1 MICU2 MT1G ITPR1 NES NDP CHST2 NOTCH3 PTPRE ALDH1A2 LEPR TEAD4 GSTM3 CALB1 FKBP1B JCHAIN ARL8B
PHLDA1 GRAMD1C NETO2 RNF187 FLNA PLBD1 AKAP12 TSPAN7 CST3 RTN2 MAOB TMSB15A CD1B IARS2 HLF CEP57 NCOA1 SIRT3 SCG5 CHRDL1 EIF5A LBP MYBL1 HILPDA FGL2
BNIP3 IL2RG CCL22 PRPF4 HNRNPA0 RAG1 TCEAL1 CRYM LYZ PON2 RASGRP1 MB SLC3A1 MT1E MYH2 TSPYL5 LRIG1 PRKCSH ST13 PCLO POLE3 RRS1 MLF2 DDN P4HB
IGFBP5 QKI FGF13 ACTC1 ARB2A TRIB3 ARPP21 BIRC3 RAD23B LGALS3 CRIP2 NUCB1 PITPNC1 IFI30 TCL1B PPP1R3C MRPS35 CD40 PCSK1N SOBP SLC5A6 MYBPC1 FRY MT1M CLEC10A
SLC16A1 CSGALNACT1 RLN2 CTSS TCIM PCCA LY75 DPYSL2 RPS6KA2 VAPB ACAT2 STAG3 GRINA MAOA ACTA1 ARNT2 RPS4Y1 TOR3A MT1F EEF1A2 UGP2 CEP68 MME FZD6 CHI3L1
MRTFB CD1C ADA2 LMO4 DHX40 WIF1 MFHAS1 FGF2 CPQ GSTT1 FSD1 HYOU1 CTSO TMEM106B LAMP1 TAF15 TNNC2 FKBP4 LAMP3 CYB5A TERF2 SSBP2 SLC6A8 TNS1 ANPEP
SCN3A SLN CDC42 PCP4 IL17RB NTRK2 RNF167 YWHAE NRGN MGP ZFP36L1 SLC7A8 CXCL12 HSD11B1

Down-regulated or lower (242):
AAMDC, ADAM28, ADM, AEBP1, AHNAK2, AKAP9, AKR1B1, AKR1B10, AKR1C1, AKR1C2, AKR1C3, ALG8, ANTXR1, ANXA1, ANXA3, ARL6IP5, ASPA, ASPN, ASS1, ASXL2, ATP5F1E, ATP8B1, ATP9A, BAG1, BPIFA1,
BTG3, C3, CALB2, CALD1, CAPN3, CASP2, CBX1, CCN1, CD69, CDH11, CEACAM5, CLEC2B, CLIC4, CLNS1A, CLTB, CNPY3, COG7, COL10A1, COL11A1, COL1A1, COL5A1, COL5A2, COMP, COX6A1, COX7A2,
CREB3L1, CSAD, CST1, CSTB, CTSK, CX3CR1, CXADR, CXCL10, CXCL11, CXCL14, CXCL8, DCBLD2, DDIT3, DIP2A, DKK1, DMTF1, DSP, EGFL6, ELOB, ENPP1, EPB41L3, EPCAM, EPHA2, EPYC, F2RL1,
FABP5, FAP, FN1, FNDC3B, FRS2, GADD45A, GALNT3, GAPDH, GATA6, GBP1, GNAI1, GNAS, GOLGA8H, GTF2H3, GZMA, GZMK, HMGN3, HMOX1, HPGDS, HSPA1A, HSPA6, IFI27, IFI44L, IFIT1, IFIT3,
IGFBP1, IKBKE, IL18, IL6R, JAG1, JMJD1C, JMJD6, JPT2, KLF4, KLF6, KLK6, KLRK1, KRT14, KRT17, KRT5, KRT6A, LAMB1, LAPTM4B, LGALS3BP, LGR4, LRP8, LRRC15, MAF, MAP7, MARCKS,
MAST4, MBP, MEIS1, MFAP5, MGST3, MMP1, MPDZ, MUC5B, MXRA5, MYC, MYH10, MYO1B, NAV3, NDUFB1, NID2, NNMT, NOTCH2NLA, NPIPB3, NPR3, NTM, NUAK1, NXN, OAS1, OAS3, OASL,
OLR1, PAK1, PCLAF, PCNA, PERP, PHACTR2, PI3, PIEZO2, PLAAT3, PLAC8, PLAT, PLAU, PLK2, PLPP2, PLXNA1, PLXNC1, PMAIP1, PNN, POSTN, PPFIA1, PRNP, PRSS23, PRTN3, PSCA, PSMA7,
RABGAP1L, RBL2, RBP4, RGS1, RGS16, RIN2, RPS27L, RSAD2, RSF1, RSRC2, S100A10, S100A2, S100A7, S100A8, S100A9, S100P, SCAF4, SCGB2A1, SCGB2A2, SELENOP, SERPINA5, SERPINB2, SERPINB5, SERPINF1, SIGLEC1,
SKAP2, SLC20A1, SLC27A2, SLCO1B3, SLCO2B1, SLPI, SMC1A, SMURF1, SNAI2, SOWAHC, SPINK2, SRSF5, STK10, STX3, TAP1, TBCA, TCN1, TCTA, TDO2, TENT5A, TGFBR2, THBS1, THBS2, TIMM22, TIMP3,
TJP2, TM4SF1, TMEM230, TMPRSS4, TNFSF10, TOX3, TRIM29, TSPAN3, TXLNA, UCKL1, UPK1B, WSB1, WT1, YBX1, ZNF160, ZNF652, ZNF721
